Gene set: AC-11-BO01_0.1uM
Species: Homo sapiens
Database: Harmonizome dataset NIBR DRUG-seq U2OS MoA Box Gene Expression Profiles
Description: Dose=0.1uM, N-Phthalyl-L-tryptophan, DNMT direct inhibitor targeting DNMT1 (Novartis, 702558)
Link: https://pubchem.ncbi.nlm.nih.gov/compound/702558
Set type: drug perturbation
Association: gene-drug perturbation associations by differential expression of gene following drug perturbation
Measurement: gene expression by RNA-seq

Increased expression (3):
- MYL6 (myosin light chain 6)
- MPPED1 (metallophosphoesterase domain containing 1)
- ATRAID (all-trans retinoic acid induced differentiation factor)

Decreased expression (55):
- ECE1 (endothelin converting enzyme 1)
- TOMM40 (translocase of outer mitochondrial membrane 40)
- SIRT2 (sirtuin 2)
- C1QL1 (complement C1q like 1)
- CATSPER1 (cation channel sperm associated 1)
- C19orf33 (chromosome 19 open reading frame 33)
- COPE (coat protein complex I subunit epsilon)
- CENPX (centromere protein X)
- FXYD5 (FXYD domain containing ion transport regulator 5)
- MRPS9 (mitochondrial ribosomal protein S9)
- JPT1 (Jupiter microtubule associated homolog 1)
- AP2S1 (adaptor related protein complex 2 subunit sigma 1)
- SGTA (small glutamine rich tetratricopeptide repeat co-chaperone alpha)
- MZT2A (mitotic spindle organizing protein 2A)
- MRPS34 (mitochondrial ribosomal protein S34)
- PNKD (PNKD metallo-beta-lactamase domain containing)
- HMGA1 (high mobility group AT-hook 1)
- LIMS2 (LIM zinc finger domain containing 2)
- TSPO (translocator protein)
- ATP5ME (ATP synthase membrane subunit e)
- MCRIP2 (MAPK regulated corepressor interacting protein 2)
- SRMS (src-related kinase lacking C-terminal regulatory tyrosine and N-terminal myristylation sites)
- ANAPC11 (anaphase promoting complex subunit 11)
- SNRPB (small nuclear ribonucleoprotein polypeptides B and B1)
- UNC13D (unc-13 homolog D)
- CAVIN1 (caveolae associated protein 1)
- PHB2 (prohibitin 2)
- MSRB1 (methionine sulfoxide reductase B1)
- INF2 (inverted formin 2)
- TXNRD2 (thioredoxin reductase 2)
- GUK1 (guanylate kinase 1)
- MRPL38 (mitochondrial ribosomal protein L38)
- MYL9 (myosin light chain 9)
- TMEM109 (transmembrane protein 109)
- ERI3 (ERI1 exoribonuclease family member 3)
- SLC1A5 (solute carrier family 1 member 5)
- GLI4 (GLI family zinc finger 4)
- PEA15 (proliferation and apoptosis adaptor protein 15)
- EIF5AL1 (eukaryotic translation initiation factor 5A like 1)
- RPL32 (ribosomal protein L32)
- MRPL13 (mitochondrial ribosomal protein L13)
- CALR (calreticulin)
- ATF6B (activating transcription factor 6 beta)
- RPS19BP1 (ribosomal protein S19 binding protein 1)
- MRPS18A (mitochondrial ribosomal protein S18A)
- TAGLN2 (transgelin 2)
- MYO1E (myosin IE)
- BAG6 (BAG cochaperone 6)
- YJU2 (YJU2 splicing factor homolog)
- AP1M1 (adaptor related protein complex 1 subunit mu 1)
- PTPRN (protein tyrosine phosphatase receptor type N)
- EDN2 (endothelin 2)
- FES (FES proto-oncogene, tyrosine kinase)
- SLC25A39 (solute carrier family 25 member 39)
- NINJ1 (ninjurin 1)
